Gene list: NN-Dimethylformamide-140 mg/kg in Saline-Rat-Liver-5d
Species: Rattus norvegicus
Database: Enrichr library DrugMatrix
Set type: genes differentially expressed in rat or human cells and tissues after a compound
Resource: https://ntp.niehs.nih.gov/drugmatrix/

Up-regulated or higher (319):
Abcc2, Abhd14b, Acaa1b, Acaa2, Acads, Acox1, Acsl1, Acy1, Adh1c, Adh4, Adhfe1, Adora3, Agt, Ahcy, Ak3, Akr1a1, Akr1c3, Akr1d1, Akr7a3, Alas1, Aldh3a2, Amacr, Ammecr1l, Anapc11, Anapc2,
Anapc5, Ankrd46, Anpep, Aox1, Apoe, Asic3, Aspg, Tat, Atp6v0b, Azgp1, Baat, Babam2, Bet1, Bfar, Bkgd, Bri3, Bsg, Btf3, C18h18orf32, C5l1, C7h8orf82, Ca3, Ca5a, Capn15, Cavin3,
Cbr4, Ccs, Cd1d1, Cdh17, Cdv3l1, Cebpa, Ces1c, Churc1, Cisd3, Cldn3, Clic2, Cmc1, Cnpy3, Coa5, Comt, Copb2, Cope, Cops9, Cpap, Cpb2, Cpped1, Ctdsp1, Ctsc, Cyb5a, Cyp2c11,
Cyp2c6, Cyp2e1, Cyp3a18, Cyp3a23-3a1, Dcxr, Decr1, Degs1, Dhrs1, Dhrs3, Dnd1, Dusp3, Echs1, Eci3, Eef1b2, Eef2, Ehhadh, Enc1, Enpp2, Ephx1, Ephx2, Esd, Exosc4, Fah, Fahd1, Fahd2a,
Farsb, Fbp1, Fh, Fkbp11, Fmo3, Fmo5, Fn3k, Ftcd, Fth1, Furin, Gamt, Gbe1, Gcgr, Gclm, Gls2, Glyatl2, Gnpnat1, Gpat4, Grhpr, Grpel1, Gsr, Gsta2, Gstm1, Gsta3, Gstt1, Gstt3,
Haao, Hacl1, Herpud1, Hexa, Hhex, Hibadh, Hikeshi, Hnrnpm, Hoga1, Hp, Hpn, Hprt1, Hrg, Hsd17b2, Hsd17b6, Hspa5, Hspa8, Hspb8, Hspe1, Ibsp, Il6r, Inmt, Ipo4, Isoc2b, Isyna1,
Jkamp, Kdm4b, Khk, Klf15, Klkb1, Kmo, Kmt2b, Lamtor2, Ldhd, Lias, Lman1, Lrpprc, Lurap1l, Macrod1, Maf1, Manba, Mat1a, Mcee, Mcrip2, Med23, Mfsd2a, Mgmt, Mgst1, Mpnd, Mrpl14,
Mrpl16, Mrpl30, Mrps23, Mrps33, Msantd5, Msrb1, Mst1, Mtarc2, Mtss1, Myd88, Nedd4, Nherf1, Nipsnap3a, Nit1, Nlgn2, Nmt1, Nqo1, Oas1k, Ola1, Otc, Oxa1l, P4hb, Pabir1, Papss2, Pbld1,
Pck1, Pdcd6ip, Pfdn5, Pfkfb1, Pgrmc1, Plau, Plg, Plpbp, Pmvk, Pnpla2, Pold4, Pole, Popdc2, Ppa1, Ppif, Ppp1r3c, Ppp2r5e, Ppp3r1, Prdx1, Prodh1, Prodh2, Prph, Psma6, Psmb3, Ptgr1,
Pxmp4, Pyroxd2, Rack1, Rbbp7, Rbpms2, Rdh5, Reep6, Rex1bd, Rexo2, RGD1564906, Rpl10, Rpl10a, Rpl12, Rpl35a, Rpl39, Rps15, Rps17, Rps3a, Rps6, Rpsa, Sar1b, Sccpdh, Sdf2l1, Sdhb, Sds,
Selenbp1, Selenoh, Selenop, Selenow, Serpina10, Serpina3c, Sert1, Shmt2, Slc22a18, Slc25a10, Slc25a33, Slc27a2, Slc38a4, Slc46a1, Slco1a1, Smad5, Snx5, Spcs3, Stac3, Stap2, Stard10, Stat2, Stbd1, Stmp1, Sulf2,
Tacr1, Tars1, Tbca, Tcea3, Tcp1, Tfrc, Timm8a1, Tle5, Tmbim6, Tmem14c, Tmem150a, Tmem205, Tmem223, Tmt1a, Tnfaip1, Tns1, Tollip, Tpt1, Trak1, Trappc6a, Trir, Tsku, Tst, Tuba1b, Txn1,
Ubl3, Ugdh, Ugp2, UGT1A6, Ugt2b15, Urah, Uso1, Usp18, Usp2, Usp5, Uxt, Vps29, Vrk3, Wbp2, Wfdc2, Zfp354a, Zfp524, Zfyve21

Down-regulated or lower (281):
A2m, Aadat, Abcb11, Acadl, Acadm, Acat1, Acly, Acp2, Acsl3, Acss2, Acta2, Actr10, Adtrp, Agxt2, Aif1, Akap4, Alb, Amfr, Ankrd13c, Apcs, Apoa1, Apoa2, Apoa5, Apoc1, Arf4,
Arhgef19, Asgr1, Atp5f1a, Atp5f1c, Atp5mc1, Atp5mc3, Atp5mf, Atp5pb, Atp5po, Avpr1a, Banf1, Bcap31, Bckdhb, Bzw1, C13h1orf115, C1qa, C2, C3, C4bpa, C4bpb, C9, Calm2, Ccl22, Ccl6, Cd74,
Cdh1, Cdo1, Cela1, Cept1, Cfi, Chmp5, Cib2, Cideb, Cisd1, Clpx, Clta, Col4a1, Cops6, Cp, Cpn1, Crot, Csad, Cth, Ctsh, Ctsl, Cxcl12, Cxxc5, Cycs, Cyp1a2, Cyp2a2,
Cyp2c22, Cyp4f6, Cyp51, Cyp7a1, Dgat2, Dhtkd1, Dnajb9, Dnase1l3, Dram2, Dus1l, Dusp7, Eif4a1, Etfb, F10, F5, Fabp1, Fabp7, Fads1, Fads2, Fasn, Fbxo9, Fbxw5, Fcna, Fetub, G0s2,
G6pc1, Gabarap, Gc, Gckr, Gk, Glul, Gnmt, Golga7, Guk1, H1f0, Hadh, Havcr1, HIAT1, Hmga2, Hmgb1, Hmgcs1, Hmgn1, HSD3B, Icam1, Id2, Idi1, Ier2, Inhbe, Insig2, Isca2,
Itih3, Itih4, Jun, Kank1, Kcna2, Kctd6, Pnp, Kynu, Lamp1, Ldha, Ldhal1, Lhpp, Lipc, LOC100910973, LOC120101643, LOC685548, LOC690768, Lrp1, Ltap1, Mag, Mal2, Man2c1, Map2k5, Marchf6, Mdh2,
Mif, Mpdu1, Mrpl15, Mrpl41, Mrps35, Msmo1, Mtx2, Mxd4, Ndufa3, Ndufa5, Ndufb11, Ndufb7, Ndufb8, Ndufv2, Nfe2l2, Nme2, Notch2, Npc2, Nr1h4, Nrep, Nsdhl, Nt5e, Nudt4, Nupr1, Oaf,
Osgin1, Pah, Park7, Pdia3, Pdia5, Pecr, Pemt, Perp, Pgam1, Pgap6, Pgk1, Pgrmc2, Phb2, Pitpnb, Pkdcc, Plac8, Plbd1, Plk2, Plpp3, Pmpca, Pnrc2, Pon1, Pon2, Ppcs, Prdx4,
Prelid1, Proc, Psma4, Psma5, Psmb10, Psmb9, Psmd2, Psmd4, Pttg1ip, Rab38, Rab5if, Rab6a, Ran, Rbm8a, Rbp1, Rcl1, Rdh11, Reln, Retsat, RGD1565157, RGD1565889, Rnase4, Rnaset2, Rnf10, Rnf7,
Rpl6, Rps11, Rps19, Rps8, Rrp7a, Sc5d, Scarb1, Sdcbp, Sec11a, Secisbp2l, Serpina3m, Serpind1, Serping1, Shfl, Sigmar1, Slc10a1, Slc16a1, Slc38a3, Slc39a8, Slc6a13, Smim14, Smim7, Snw1, Snx2, Sod1,
Sparc, Spp2, Srd5a1, Ssx2ip, St3gal6, Stard7, Stat3, Sub1, Sult1e1, Sult2a1, Swi5, Timm10, Tm9sf2, Tmed10, Tmed7, Tmed9, Tmem256, Tram1, Trappc13, Tsc22d1, Ttn, Tubb4b, Tyrobp, Uba2, Uqcrc2,
Uqcrh, Vdac3, Vps51, Vtn, Zc3h15-ps3, Zfp36l1
